Organism: Homo sapiens
Source: Enrichr library LINCS L1000 Chem Pert
Set type: genes differentially expressed after treatment with a drug or compound
Resource: https://clue.io/

Up-regulated or higher (99):
ACTG1 ACTR1A ADCY2 ADH5 AGGF1 AIF1 AKR1B1 ALDH7A1 ANKEF1 ANP32A APEH APOE ARHGAP28 ARHGEF3 ARID5A ASIC2 ASRGL1 C11ORF48 C11orf71 CA14 CA4 CACNG4 CARMIL1 CASP1 CAV2
CCDC106 CCHCR1 CCL18 CCL25 CD244 CDC40 CDH3 CDHR1 CDV3 CEP76 CEP83 CNTN1 CORO1A CRTAP CYLD DCAF10 DLEC1 DNMT3L DR1 DRD2 E2F2 EOLA1 EPN2 ERAP1 ERLIN1
EZH1 FBXL12 FGD1 FGF5 FOXRED2 FRMPD1 FRS3 FSCN1 GDI2 GREM2 GZMA HACD3 HADH HDAC6 HIC2 HLF HLTF HNF4G HPRT1 HSD17B11 HSPH1 ID2 IGHM IKBKB JPT2
JUN KIAA0753 LAP3 LOXL1 MELK MNAT1 NPC1 NUSAP1 NXT1 OSER1 PHKB POLE2 PRCP PRKAG2 PRX SH3BP5 SLC27A3 SLC5A6 TATDN2 THAP11 TRIM13 UBQLN2 UTP14A ZNF287

Down-regulated or lower (91):
- ACTB (actin beta)
- ADAM3A (ADAM metallopeptidase domain 3A (pseudogene))
- ADCK2 (aarF domain containing kinase 2)
- ADGRB1 (adhesion G protein-coupled receptor B1)
- ADGRE3 (adhesion G protein-coupled receptor E3)
- AJAP1 (adherens junctions associated protein 1)
- AKT1 (AKT serine/threonine kinase 1)
- ALDH18A1 (aldehyde dehydrogenase 18 family member A1)
- ALDH9A1 (aldehyde dehydrogenase 9 family member A1)
- ALDOA (aldolase, fructose-bisphosphate A)
- ALPL (alkaline phosphatase, biomineralization associated)
- APOA1 (apolipoprotein A1)
- APPBP2 (amyloid beta precursor protein binding protein 2)
- ARHGAP33 (Rho GTPase activating protein 33)
- ARHGAP35 (Rho GTPase activating protein 35)
- ARHGDIB (Rho GDP dissociation inhibitor beta)
- ATP5MJ (ATP synthase membrane subunit j)
- ATP6V0E1 (ATPase H+ transporting V0 subunit e1)
- ATP6V1D (ATPase H+ transporting V1 subunit D)
- ATXN7L1 (ataxin 7 like 1)
- BABAM2 (BRISC and BRCA1 A complex member 2)
- BAHD1 (bromo adjacent homology domain containing 1)
- BBIP1 (BBSome interacting protein 1)
- BCAP29 (B cell receptor associated protein 29)
- C6orf62 (chromosome 6 open reading frame 62)
- CACNB1 (calcium voltage-gated channel auxiliary subunit beta 1)
- CADM4 (cell adhesion molecule 4)
- CCDC7 (coiled-coil domain containing 7)
- CCNC (cyclin C)
- CD53 (CD53 molecule)
- CD55 (CD55 molecule (Cromer blood group))
- CDC16 (cell division cycle 16)
- CDKL3 (cyclin dependent kinase like 3)
- CDKN2D (cyclin dependent kinase inhibitor 2D)
- CES3 (carboxylesterase 3)
- CHML (CHM like Rab escort protein)
- CLEC1B (C-type lectin domain family 1 member B)
- CLEC7A (C-type lectin domain containing 7A)
- CNOT4 (CCR4-NOT transcription complex subunit 4)
- COX7A2 (cytochrome c oxidase subunit 7A2)
- COX7B (cytochrome c oxidase subunit 7B)
- CRB1 (crumbs cell polarity complex component 1)
- DDX27 (DEAD-box helicase 27)
- DEGS1 (delta 4-desaturase, sphingolipid 1)
- DUSP3 (dual specificity phosphatase 3)
- DUSP7 (dual specificity phosphatase 7)
- EED (embryonic ectoderm development)
- EFCAB11 (EF-hand calcium binding domain 11)
- EIF1AX (eukaryotic translation initiation factor 1A X-linked)
- EIF5A (eukaryotic translation initiation factor 5A)
- EPAS1 (endothelial PAS domain protein 1)
- ERI3 (ERI1 exoribonuclease family member 3)
- ETF1 (eukaryotic translation termination factor 1)
- ETV5 (ETS variant transcription factor 5)
- FLAD1 (flavin adenine dinucleotide synthetase 1)
- FLJ11292
- FMO2 (flavin containing dimethylaniline monoxygenase 2)
- FOLH1 (folate hydrolase 1)
- FUBP1 (far upstream element binding protein 1)
- FZD2 (frizzled class receptor 2)
- GABRG2 (gamma-aminobutyric acid type A receptor subunit gamma2)
- GLRX (glutaredoxin)
- GPATCH3 (G-patch domain containing 3)
- GPRASP3 (G protein-coupled receptor associated sorting protein family member 3)
- GRM1 (glutamate metabotropic receptor 1)
- GUCY1A2 (guanylate cyclase 1 soluble subunit alpha 2)
- HBB (hemoglobin subunit beta)
- HLA-DRA (major histocompatibility complex, class II, DR alpha)
- IDH3G (isocitrate dehydrogenase (NAD(+)) 3 non-catalytic subunit gamma)
- IPO7 (importin 7)
- KERA (keratocan)
- KIFBP (kinesin family binding protein)
- LHCGR (luteinizing hormone/choriogonadotropin receptor)
- MAPKBP1 (mitogen-activated protein kinase binding protein 1)
- NALF2 (NALCN channel auxiliary factor 2)
- NENF (neudesin neurotrophic factor)
- PGM1 (phosphoglucomutase 1)
- POP4 (POP4 ribonuclease P/MRP subunit)
- PTK2 (protein tyrosine kinase 2)
- RAB31 (RAB31, member RAS oncogene family)
- RPAP1 (RNA polymerase II associated protein 1)
- SHC1 (SHC adaptor protein 1)
- SNHG20 (small nucleolar RNA host gene 20)
- STAT5B (signal transducer and activator of transcription 5B)
- TFDP1 (transcription factor Dp-1)
- TIPRL (TOR signaling pathway regulator)
- TMEM230 (transmembrane protein 230)
- TMEM267 (transmembrane protein 267)
- TRAPPC13 (trafficking protein particle complex subunit 13)
- WASF3 (WASP family member 3)
- ZNF232 (zinc finger protein 232)

Gene set: CPC006 A549 24H-ro 28-1675 ?-160.0
